HCST
Homo sapiens, Harmonizome dataset LINCS L1000 CMAP CRISPR Knockout Consensus Signatures

hematopoietic cell signal transducer. This gene encodes a transmembrane signaling adaptor that contains a YxxM motif in its cytoplasmic domain. The encoded protein may form part of the immune recognition receptor complex with the C-type lectin-like receptor NKG2D. As part of this receptor complex, this protein may activate phosphatidylinositol 3-kinase dependent signaling pathways through its intracytoplasmic YxxM motif. This receptor complex may have a role in cell survival and proliferation by activation of NK and T cell responses. Alternative splicing results in two transcript variants encoding different isoforms. [provided by RefSeq, Jul 2008] (NCBI Entrez Gene Database, 10870)

Link: https://ncbi.nlm.nih.gov/gene/10870
Set type: gene perturbation
Association: gene-gene associations by differential expression of gene A following perturbation of gene B
Measurement: gene expression by L1000 assay

Increased expression (250):
AKAP12, ADH1B, CHI3L1, ANXA3, ARHGAP29, FEZ1, HSD17B2, PROM1, AZGP1, EGR2, ABCA8, ALB, DKK1, PTGER4, ARMCX2, MT1E, ID1, SYBU, FBLN5, GIMAP6, MT1H, IFI44L, ALCAM, SLC1A1, ICAM2,
FABP4, IFI44, MT1HL1, MT2A, BEX1, LSM5, TM4SF1, KRT7, ADGRL4, SRPX, CRP, SELL, HMGCS1, LY75, LIMCH1, IFI6, GGH, FABP1, CLC, CR2, MELK, SQLE, NNMT, MEOX2, ADD3,
SC5D, GAP43, SAMSN1, POLR2D, ARID4A, GPX3, STAT3, CRABP1, PIEZO2, GBP1, CFI, XIC, CPB1, ADO, GCH1, VTCN1, RPS27L, GLDC, COL4A3, CDO1, EHHADH, WSB1, THBS2, PTGIS, KIF1A,
CCND2, DNAJA3, ASCL1, AHR, CFH, PPA1, SCAF4, CNN3, SNX7, RTN1, RAPGEF5, ARMCX6, PFDN4, LDLRAD4, NRN1, CPB2, IL13RA2, POSTN, CYP2J2, EPB41L4B, RETREG1, PDGFRA, SORL1, ITGBL1, FABP7,
LIMA1, SPAG16, ADIPOQ, BEX4, DOK5, NPY1R, NFASC, GNAS, GATM, PAH, MGP, STK17A, ISG15, CXCL10, LIPG, FAM171A1, GBA1LP, CXCL12, EFEMP1, KANK1, C4BPA, LGALS13, DUSP11, PON3, PTN,
LMO2, RECK, SERPINA7, PLIN2, DDAH1, FZD6, RUFY3, MOAP1, MT1G, ANXA10, BTBD3, ANXA1, DHRS2, CD69, FHL1, BST2, SGK1, ELOVL2, MBL2, ATP5F1E, DCHS1, MAGEA4, BEX3, CGRRF1, LGALS3BP,
F9, PEG10, CLTA, CDH2, SOX11, KLK5, ACSL3, TLR4, GTPBP8, ADGRF5, ADH1A, ALDH1A3, PLSCR3, TMEM70, SYT11, SGCE, MT1M, UGT2B28, EN1, UGT2B4, ZBTB1, MEN1, CYTH1, DDIT4, NLGN4X,
NMU, DCLK1, SAMD4A, SERPINC1, IFI27, ORM1, ADH1C, CYP2E1, CALCA, INSIG1, ITPRID2, SEPTIN10, NIT2, SELENOW, DYNLT3, TIMP1, MT1F, BZW1, FSD1, RET, TEX10, UCHL1, TEK, DEFA4, TOX,
F2RL1, FGL1, SWAP70, TOB1, IL33, ZNF302, CDKN1A, PELI1, HAUS3, TFPI, CLIC5, SCRG1, EXT1, APOB, CNIH1, RRAGA, PLIN1, ATP6V1G1, PYGL, ZBED5, EDN1, BMP2, NPM3, DIO1, IFIT5,
IFIT1, CCR7, TRIM22, PRG4, FUT8, LECT2, KCNE4, ORMDL2, PTS, CP, IMPA1, NFU1, PDIA3, ZNF281, EIF5A, ARPC5, MCAM, RGS1, PLS3, PXDN, XYLT1, GPR37, TRIM14, CALCRL, VSIG4

Decreased expression (249):
XPO7, S100A9, S100A8, PI3, KRT6A, STXBP2, MBOAT7, CHKB, MUC5B, CSTA, S100A7, FGFR3, AQP3, COL6A2, SLC6A8, GJA1, SPRR1B, PDZK1IP1, KRT13, BSG, COL1A1, CA2, SLC2A1, MMP12, ACP3,
KLK11, SPRR3, SLC4A1, YBX3, GUCY2C, SPRR2B, CLCN3, RPS4Y1, SERPINB4, TNNT1, NKX3-1, RGCC, SLC1A5, TUBB2A, DSP, LYPD3, TRIM29, RHCG, SEMA3C, BASP1, DMTN, SPRR1A, TLK2, SPINK5, CD74,
ABCC4, SERPINB3, DAXX, COL15A1, STIP1, SERPINB8, COL6A1, ALAS2, SLC25A37, SPARC, COCH, PLPP3, WFDC1, KRT1, CRISPLD2, BPHL, KRT16, LY6D, MMP11, DIO2, COL7A1, CAPG, KRT15, TLE5, SVIL,
PKM, ZNF185, FZD5, MAZ, RREB1, SERPINF1, TMCC2, RXYLT1, CCL5, TNS3, TPSAB1, S100A2, AMDHD2, CREB3L1, SRC, OSR2, CLCA2, KRT6B, ROGDI, SELENBP1, COL5A1, MFHAS1, PPP3CA, PLEKHA5, CARMIL1,
CHN1, HSPB1, SFN, FHOD3, FBLN1, BPGM, STC1, GALNT7, SLC22A4, CA12, SIAH2, HS2ST1, ATP6V1D, TFF1, MUC4, COL5A2, STEAP1, AHSP, IMPA2, HSD11B2, ZNF395, HLA-DRA, PLAUR, SSBP3, EHMT2,
FBXO11, COL18A1, HECTD4, MPP1, PCNT, CXCL1, ZNF652, PEG3, KRT5, MAD1L1, RBM38, KLF1, TGM2, RRS1, PTCH1, PPM1H, RCAN1, CS, RALB, ABCF2, WNK1, KLF5, EPB42, R3HDM1, PLCL2,
IDE, SPARCL1, TACSTD2, ARHGAP26, DES, DIRAS3, HSPA4L, PTPN4, ALDH5A1, INTS9, SERPINH1, PRF1, TPM2, CTSB, CAPN1, GPATCH8, KRT14, SATB2, CKAP4, FASN, CDYL, SLC39A4, FOSL2, MKNK2, TMEM45A,
TRIM16, EEF1A2, VARS1, PER2, GREB1, OGDH, TRPM4, PAEP, BAG6, TOP1, CFD, CXCL5, WNT5A, SERPINB1, MYCL, COXFA4L2, CRISP3, ENO2, NOTCH3, ST6GALNAC2, COL1A2, SELENOP, IL1RN, ITPR1, CALML3,
HSPA1A, CST7, PKP1, EPHX1, SSX2IP, FAXDC2, CXCL3, CNPPD1, WBP2, KRT18, CCKBR, RPH3AL, ANKRD28, ZNF467, MEIS1, SEMA4A, UPF2, ALDH3A1, EIF2AK2, HCK, DBP, FOSB, ATP11B, WASHC4, PDHX,
NQO2, COL3A1, CREBBP, HERPUD1, TMPRSS11D, ABR, PIM1, JAK2, SPATS2L, FLOT1, LOXL2, GTPBP1, DNAJB6, RFC5, PRR5, CRNN, ITGB4, TFF3, MME, LTF, HIPK1, FGFBP1, WDR7, SERINC5
